Organism: Homo sapiens
Source: Harmonizome dataset LINCS L1000 CMAP Signatures of Differentially Expressed Genes for Small Molecules
Set type: small molecule perturbation
Association: gene-small molecule associations by differential expression of gene following small molecule perturbation
Measurement: gene expression by L1000 assay

Increased expression (7):
ALDH1A1, DNAJB2, HOXC6, PLCB4, PLS1, TCN1, TFF1

Decreased expression (24):
1060P11.3, ALB, AURKB, AZGP1, CLIC5, CPB1, CPE, CYP51A1, DHCR24, DHCR7, HMGCS1, IDI1, INSIG1, LDLR, LRRC41, MSMO1, MUC16, NSDHL, PEG10, RGCC, SCD, SERPINA3, SQLE, TIMP3

Gene list: BRD-K40441731_N-{4-[2,2,2-trifluoro-1-hydroxy-1-(trifluoromethyl)ethyl]phenyl}-2-(trifluoromethyl)benzamide_VCAP_6.0_h_10.0_um
